Organism: Homo sapiens
Source: Enrichr library LINCS L1000 Chem Pert Consensus Sigs
Set type: genes differentially expressed after treatment with a drug or compound
Resource: https://maayanlab.cloud/sigcom-lincs/#/Download

Up-regulated or higher (246):
GCH1, CAST, EPN2, ZDHHC13, PLK2, SUPV3L1, PTPN3, MAGEA12, TP53I3, KRT81, HOXB7, INAVA, JAG1, FZD2, GALNT12, PKP4, KRT18, RNF38, ITGA3, SMS, LRRC8D, SUN1, PRKAR2B, PRAME, HACD2,
ATP6V1D, NID1, ANK2, C2CD5, CHPT1, SLURP1, RPIA, ASPH, MGP, SYNM, GALC, CTNND1, SMCHD1, VLDLR, LY75, PIP5K1B, EFNB3, PGRMC2, TES, NTRK2, S100A8, ACSL5, PAM, CLIP3, RAPGEF5,
MET, SLC24A3, AMOTL2, SEMA4D, CLDND1, ORC1, RGCC, JCHAIN, MYOF, OXTR, KCTD14, ASPN, EPS15, GGCT, CHST2, SEC14L1, ZDHHC17, CXCL10, MTHFD1, CKS1B, HS2ST1, BBOX1, KRT7, PHLDA2, NT5E,
NAV3, CXCL12, ESPL1, TFRC, WEE1, TEK, ARPP19, HOXB2, ZNF185, ITGAE, TSPYL4, IRF4, PIGB, LMCD1, CEACAM6, UCHL1, P3H2, MXRA5, PHLDA1, NELL2, CLIC3, POSTN, ACOT7, SLC20A1, GPD1L,
RAB25, PSIP1, ALDH3A2, TACSTD2, KDM5D, ASNS, HOPX, VSNL1, EMP1, MOSPD1, IGSF3, MAGEA3, SLC7A1, PRKCH, CYP4B1, FANCG, ADO, PLPP2, GREM1, ITGB1BP1, CHAC1, LXN, SLC7A5, PCLAF, MNAT1,
ANXA1, FUT8, SOX10, RGS4, RPS4Y1, PLS3, LAPTM4B, PLAAT4, BDNF, COL5A2, ENTPD1, DKK1, AMIGO2, USP13, ARNT2, CRNN, CD55, XPOT, PMP22, PPP1R3C, NEDD9, EFEMP1, CRISP3, RTN1, AREG,
WASF1, PLA2G4A, MALL, NHERF1, PRPS2, TPD52L1, EIF1AY, OGFOD3, PCK2, MAMLD1, PFKFB3, EFHD1, DDAH1, PLAAT3, DDX3X, CDH1, MAGEA6, ELF5, PRRG1, PDGFC, GPRC5B, DERA, APOD, CPB1, SEH1L,
UCK2, SPRY1, TSPAN13, ADGRG6, ADCY1, TM4SF1, SLC31A2, TBL1XR1, PRSS1, CA2, C1QBP, ARMCX6, PBX1, DCSTAMP, LSM5, GSTM3, FABP4, CLC, PCCB, ASAP2, ADM, VEGFA, KIF18B, VTCN1, HBD,
ELANE, KCNJ16, JAK2, CEACAM5, TMX1, LMO2, CD200, OSBPL3, BEX1, FANCL, TRIT1, STC2, CXCL9, LAP3, MYH10, TGFA, CSTA, PHACTR2, ABI2, KANK1, AQP3, PSMD2, GABRP, HMGN3, PTK2,
EPS8, DPM3, ZBTB16, SOCS2, RPA3, PRSS3, IARS2, CFD, CNPY3, PXMP2, MELK, ID1, SMYD2, BMP4, PGD, INHBB, DLC1, ALOX5, EPHA2, NETO2, ACSL1

Down-regulated or lower (247):
HSPA1A, COL6A2, SLC1A1, U2AF1, AHNAK, PRKAR2A, IER2, PHF1, CHODL, SC5D, MARCKS, SYNE1, KCTD12, MYCN, IL6R, SOX4, RPL36, IGF2BP3, PPP2R3C, SLC2A10, ADH1C, STK10, PLA2G7, VWA5A, NFATC3,
NDRG1, CCDC22, UBE2G2, ATP5MC2, SMAD5, TOX3, ARG1, CPVL, HMOX1, NPY, SERF2, HIGD2A, CADM1, AFTPH, CX3CR1, CD300A, SOD2, MSMB, LSP1, FXYD6, CFB, GLUL, JUNB, BCL3, KLK2,
ABCA12, PGAM1, MAN2B1, QPRT, TNFRSF10B, KLF6, CACNA1D, TCF7, IFI30, SPAG6, PPP2R1A, PEG3, NDNF, IFIT1, CDK16, CSTB, TIMM17B, ZKSCAN1, FBXO11, BMP2, QDPR, CAPZB, PABPC3, ANXA6, SAT1,
EIF5A, NEFH, NR1D2, CP, FOS, GPX1, IFI27, FOXO3, MSX1, KDELR1, LITAF, NDUFV1, AKAP8L, CHP1, CDC25B, ABCG2, GPM6B, BRD4, PAK1, TBX3, PRMT1, SERPINA3, TRPM4, CUX2, MT1E,
AGTR1, UBE2S, C1QTNF3, LSS, ARF1, LTF, CRABP1, ZFX, RHOC, INSIG1, ITGB2, SQSTM1, MLF2, RELB, TFPI, ENO2, BPHL, CCL20, GANAB, PER3, VPS28, PCYOX1, ISG15, SELE, KDM5A,
PID1, GPX4, HERC5, ATP6V1F, PQBP1, OPHN1, NR2F2, BIN1, TSPAN8, SLC4A4, HS3ST2, FMOD, STEAP1, COLEC12, DDX39A, BRD2, RCBTB2, ARPC1B, IFRD2, FST, MMP7, DUSP3, POR, YTHDF1, NME4,
SLC25A1, CLASRP, EGLN2, MAFB, GPNMB, ZBTB38, AIF1, LAPTM5, PRR5L, MMP9, SCGB2A2, UBA1, MAP7, IGF1, CES1, SLC44A4, EEF1D, IFITM1, DNAJB1, PPP1CA, CLGN, CD34, ZNF91, PLTP, ITGB6,
SLC1A3, ATP11B, HCK, NBL1, BTG1, RRP8, LST1, ATP6V1G1, SNRNP70, FASN, NGRN, ADAM28, GNB2, AK1, FADS2, ACAT2, CREB3L1, PLA2G2A, SPTBN1, EFNB2, ABHD17A, NR4A1, UGT2B4, AMACR, RAMP1,
MKNK2, ASRGL1, CEP57, OLFML2B, BASP1, RRAGC, MX1, SLC22A3, GSTP1, ABCB1, GALNT14, TMEM259, WASL, TRAPPC6A, BAX, MXD4, CRK, TARP, ROBO1, CTSD, SERPINF1, POLR2J, GAL, GADD45G, PTPRD,
KLHL24, TXNIP, SELENOP, TFPI2, AOC1, ODC1, SULT1A2, CDKN2A, SPON1, TSPAN1, RARRES2, PCCA, ZNF165, CGA, KHDRBS3, EIF3G, COPS7A, CCNB1, GNAI1, ERAP2, IKZF1, GADD45B

Set: Embelin
